Organism: Homo sapiens
Source: Enrichr library LINCS L1000 Chem Pert
Set type: genes differentially expressed after treatment with a drug or compound
Resource: https://clue.io/

Up-regulated or higher (60):
ADCK2, ADGRD2, AGER, AK2, ALG8, APOC4, APOE, ARL4C, ATP6V0A1, ATP6V0C, ATP6V1F, BABAM2, BEGAIN, C6orf120, CACNB2, CBLB, CDK10, CIB2, CNOT8, COX5A, CPSF7, DICER1, DNAH3, DOCK2, DPT,
DRICH1, E2F1, ECEL1, ECPAS, EID1, ELP4, EMC8, EPS8L2, ERG, ETAA1, EZR, F3, FKBP1A, FLNA, FLT1, HBS1L, HNRNPA3, IFI44L, IGF2R, ITGA10, KAZALD1, KAZN, KIAA0319L, MEST, NR3C2,
OLFML2B, POLB, PPP2R3C, RIPOR1, RSU1, SHTN1, TATDN2, TGM3, TIPARP, ZNF821

Down-regulated or lower (112):
- SKIC2 (SKI2 subunit of superkiller complex)
- GM2A (ganglioside GM2 activator)
- CCHCR1 (coiled-coil alpha-helical rod protein 1)
- CASP3 (caspase 3)
- BSPRY (B-box and SPRY domain containing)
- DDX31 (DEAD-box helicase 31)
- EMILIN1 (elastin microfibril interfacer 1)
- ATG4B (autophagy related 4B cysteine peptidase)
- HAND2 (heart and neural crest derivatives expressed 2)
- FOXC2 (forkhead box C2)
- ARID5B (AT-rich interaction domain 5B)
- AMDHD2 (amidohydrolase domain containing 2)
- KLHL21 (kelch like family member 21)
- TMEM97 (transmembrane protein 97)
- CHIC2 (cysteine rich hydrophobic domain 2)
- EED (embryonic ectoderm development)
- EDNRB (endothelin receptor type B)
- CARMIL1 (capping protein regulator and myosin 1 linker 1)
- ANKRD10 (ankyrin repeat domain 10)
- ABCA1 (ATP binding cassette subfamily A member 1)
- AGGF1 (angiogenic factor with G-patch and FHA domains 1)
- CXCR4 (C-X-C motif chemokine receptor 4)
- ZSWIM1 (zinc finger SWIM-type containing 1)
- PLXNA1 (plexin A1)
- BTG3 (BTG anti-proliferation factor 3)
- PLSCR2 (phospholipid scramblase 2)
- CYLD (CYLD lysine 63 deubiquitinase)
- TASOR2 (transcription activation suppressor family member 2)
- DPYD (dihydropyrimidine dehydrogenase)
- ARID4B (AT-rich interaction domain 4B)
- STAT5B (signal transducer and activator of transcription 5B)
- NALF2 (NALCN channel auxiliary factor 2)
- NNT (nicotinamide nucleotide transhydrogenase)
- TANC2 (tetratricopeptide repeat, ankyrin repeat and coiled-coil containing 2)
- AOC4P (amine oxidase copper containing 4, pseudogene)
- ATP8B4 (ATPase phospholipid transporting 8B4 (putative))
- CTRL (chymotrypsin like)
- BHLHE40 (basic helix-loop-helix family member e40)
- SPINK2 (serine peptidase inhibitor Kazal type 2)
- CDHR1 (cadherin related family member 1)
- MRPL15 (mitochondrial ribosomal protein L15)
- AURKA (aurora kinase A)
- PLSCR3 (phospholipid scramblase 3)
- SOX11 (SRY-box transcription factor 11)
- ERGIC3 (ERGIC and golgi 3)
- ALOX12 (arachidonate 12-lipoxygenase, 12S type)
- LIPA (lipase A, lysosomal acid type)
- HHEX (hematopoietically expressed homeobox)
- RFPL2 (ret finger protein like 2)
- ALX3 (ALX homeobox 3)
- NOSIP (nitric oxide synthase interacting protein)
- KLF9 (KLF transcription factor 9)
- SMYD3 (SET and MYND domain containing 3)
- FKBP4 (FKBP prolyl isomerase 4)
- SLC22A1 (solute carrier family 22 member 1)
- ABCF1 (ATP binding cassette subfamily F member 1)
- BNC2 (basonuclin zinc finger protein 2)
- ITGB5 (integrin subunit beta 5)
- SMNDC1 (survival motor neuron domain containing 1)
- JMJD6 (jumonji domain containing 6, arginine demethylase and lysine hydroxylase)
- HAVCR1 (hepatitis A virus cellular receptor 1)
- SLC38A6 (solute carrier family 38 member 6)
- CYP3A43 (cytochrome P450 family 3 subfamily A member 43)
- OXA1L (OXA1L mitochondrial inner membrane insertase)
- ECD (ecdysoneless cell cycle regulator)
- TOMM70 (translocase of outer mitochondrial membrane 70)
- AUH (AU RNA binding methylglutaconyl-CoA hydratase)
- PHGDH (phosphoglycerate dehydrogenase)
- IGSF9B (immunoglobulin superfamily member 9B)
- SLC29A1 (solute carrier family 29 member 1 (Augustine blood group))
- ARL4D (ARF like GTPase 4D)
- BAG4 (BAG cochaperone 4)
- ARHGAP25 (Rho GTPase activating protein 25)
- FAM149B1 (family with sequence similarity 149 member B1)
- DAXX (death domain associated protein)
- ADH5 (alcohol dehydrogenase 5 (class III), chi polypeptide)
- COL9A2 (collagen type IX alpha 2 chain)
- ANO2 (anoctamin 2)
- USP14 (ubiquitin specific peptidase 14)
- PLSCR4 (phospholipid scramblase 4)
- PSMC6 (proteasome 26S subunit, ATPase 6)
- CD4 (CD4 molecule)
- B3GALT1 (beta-1,3-galactosyltransferase 1)
- ARSD (arylsulfatase D)
- CD86 (CD86 molecule)
- GUCA1A (guanylate cyclase activator 1A)
- PPP1R14B (protein phosphatase 1 regulatory inhibitor subunit 14B)
- CD8A (CD8 subunit alpha)
- ATP2C1 (ATPase secretory pathway Ca2+ transporting 1)
- SRPK3 (SRSF protein kinase 3)
- CSTF2T (cleavage stimulation factor subunit 2 tau variant)
- ZNF586 (zinc finger protein 586)
- ATG9A (autophagy related 9A)
- ANK1 (ankyrin 1)
- GOSR1 (golgi SNAP receptor complex member 1)
- PTK2B (protein tyrosine kinase 2 beta)
- C11orf71 (chromosome 11 open reading frame 71)
- PAPPA2 (pappalysin 2)
- AHSP (alpha hemoglobin stabilizing protein)
- SH3BP5 (SH3 domain binding protein 5)
- AMACR (alpha-methylacyl-CoA racemase)
- ARPC2 (actin related protein 2/3 complex subunit 2)
- APC (APC regulator of Wnt signaling pathway)
- UTP25 (UTP25 small subunit processome component)
- ARHGAP28 (Rho GTPase activating protein 28)
- TMCO1 (transmembrane and coiled-coil domains 1)
- AP3S2 (adaptor related protein complex 3 subunit sigma 2)
- ZSCAN5A (zinc finger and SCAN domain containing 5A)
- HLA-C (major histocompatibility complex, class I, C)
- ACTB (actin beta)
- DTNA (dystrobrevin alpha)
- JPT2 (Jupiter microtubule associated homolog 2)

Gene list: CPC015 A549 6H-dactinomycin-10.0
